Silenced gene: GCA
Species: Homo sapiens
Database: CM4AI KOLF21J CRISPRi Gene Perturbation Atlas, Harmonizome

Up-regulated genes (239):
ABHD15 ACACB ADAM20 ADAMTS9 ADTRP AGBL1 AGTPBP1 AIPL1 AKAP1 ANKRD55 ANO3 ANXA1 ASB12 ASIC4 ASTL ATG4B ATP13A4 AXDND1 BAMBI BBS5 BCL2L15 BFSP2 BHMT2 BMP2 BRDT
C12orf43 C13orf46 C16orf78 C17orf113 C2CD4B C3orf22 C7orf57 C7orf78 CABP4 CAMK1G CARNS1 CATSPERZ CBLIF CCDC120 CCDC195 CCDC27 CCDC50 CCL27 CCNA1 CCNE1 CD27 CD8A CDC20B CDH5 CELF3
CES3 CFAP157 CFAP276 CHRD CHRNA2 CIMIP2B CIMIP4 CLCF1 CLDN1 CLDN14 CLEC12A CLEC20A CLEC5A CLPS CMTM2 COL20A1 COL8A1 CORO6 COX7B2 CRIM1 CSRNP1 CTSF CYC1 CYP1A1 DEGS2
DEPP1 DGAT2L6 DNAAF6 DRD4 DUSP29 DYNAP EID3 EIF3I EMP1 ENPP6 EPHB3 EVPLL EXOC3L1 FGF16 FITM1 FNDC7 FOXE3 GABRB1 GAD1 GBA3 GBP3 GCSAML GIPR GJA1 GNB4
GPR37L1 GSN GSTT4 GUK1 GZMA HAS1 HCRTR1 HORMAD1 HSD17B13 HTRA4 IFNK IFT38 IFTAP IGDCC3 IL32 IL37 IQCN IRX1 IZUMO1 KCNH5 KCNRG KDELR2 KIAA1755 KRT15 KRT80
KRTAP5-11 LAMB2 LAMP5 LANCL3 LHX1 LIX1 LOC124906010 LRRC49 LRRC55 LRRC63 LRRC71 MAGEA2 MAP3K19 MAPKAPK3 MIA MORC1 MOS MPIG6B MSX2 MUC6 MYC MYEOV MYH7B MYOM3 MYPN
NDUFAF5 NELL1 NFATC3 NFIX NICN1 NME8 NOTUM NPFFR1 NPIPB8 NRSN1 NXNL1 OVOL2 OXER1 P2RY2 PAG1 PARD6B PAX3 PCDHGB5 PDE1B PF4V1 PIGH PLA2G7 PLAAT4 PLRG1 PNMA6F
POU3F2 PPY PRR15L PRSS21 PRSS53 PTPN20 RAPGEF1 RASD1 RDM1 REM2 REN RFPL3 RRH RSPH10B SAG SCAPER SCIMP SCNN1G SCRT2 SERPINA5 SFXN3 SGCG SH3TC1 SHH SIX6
SLC36A2 SLC37A2 SLC3A2 SLC6A20 SLC8A3 SPATA22 SPINT4 SPMIP7 SRRM1 ST8SIA4 SUSD6 TEX26 THBD TIMD4 TMEM150B TRPC5OS TRPC7 TRPM5 TRPV2 TRPV3 TSKS TTLL4 TUBA3D UBXN10 UQCRFS1
URGCP USH1G VCX3B WAS WFDC8 WNT10B XRCC2 ZCCHC18 ZFYVE26 ZIC4 ZNF416 ZNF492 ZNF507 ZNF679
